Organism: Homo sapiens
Source: Harmonizome dataset Carcinogenome Chemical Perturbation Carcinogenicity Signatures
Set type: small molecule perturbation
Association: gene-small molecule perturbation associations by differential expression of gene following small molecule perturbation
Measurement: gene expression by L1000 assay

Increased expression (24):
- PPARG (peroxisome proliferator activated receptor gamma)
- RPP38 (ribonuclease P/MRP subunit p38)
- INPP4B (inositol polyphosphate-4-phosphatase type II B)
- ABHD6 (abhydrolase domain containing 6, acylglycerol lipase)
- CEBPD (CCAAT enhancer binding protein delta)
- TBP (TATA-box binding protein)
- TIMM22 (translocase of inner mitochondrial membrane 22)
- JADE2 (jade family PHD finger 2)
- CHMP6 (charged multivesicular body protein 6)
- STIMATE (STIM activating enhancer)
- UBQLN2 (ubiquilin 2)
- MAP7 (microtubule associated protein 7)
- CCL2 (C-C motif chemokine ligand 2)
- GATA3 (GATA binding protein 3)
- SEPHS1 (selenophosphate synthetase 1)
- CEP57 (centrosomal protein 57)
- ADGRE5 (adhesion G protein-coupled receptor E5)
- CCNF (cyclin F)
- CIRBP (cold inducible RNA binding protein)
- CHN1 (chimerin 1)
- SKIC8 (SKI8 subunit of superkiller complex)
- PIH1D1 (PIH1 domain containing 1)
- RRS1 (regulator of ribosome synthesis 1)
- THAP1 (THAP domain containing 1)

Decreased expression (16):
KDM3A, PCNA, CCNB2, PTPRK, ITGB1BP1, LAP3, COG4, PKIG, CCDC86, IARS2, GNAS, LOC124907782, CCNB1, PSRC1, TXLNA, DERA

Gene set: CRCGN009_HEPG2_24H:J10
dimpylate 2.61 um perturbation at 24 h in HEPG2 (Carcinogenome)
